Gene list: CPC006 A549 6H-parthenolide-20.0
Species: Homo sapiens
Database: Enrichr library LINCS L1000 Chem Pert
Set type: genes differentially expressed after treatment with a drug or compound
Resource: https://clue.io/

Up-regulated or higher (32):
- ADRA1A (adrenoceptor alpha 1A)
- AP2S1 (adaptor related protein complex 2 subunit sigma 1)
- APOE (apolipoprotein E)
- ARHGEF6 (Rac/Cdc42 guanine nucleotide exchange factor 6)
- CASP1 (caspase 1)
- CYLD (CYLD lysine 63 deubiquitinase)
- DDB2 (damage specific DNA binding protein 2)
- DHPS (deoxyhypusine synthase)
- DICER1 (dicer 1, ribonuclease III)
- DST (dystonin)
- DTNA (dystrobrevin alpha)
- EPS8 (EGFR pathway substrate 8, signaling adaptor)
- GCLC (glutamate-cysteine ligase catalytic subunit)
- HAVCR1 (hepatitis A virus cellular receptor 1)
- HDGFL3 (HDGF like 3)
- HEY1 (hes related family bHLH transcription factor with YRPW motif 1)
- ITIH4 (inter-alpha-trypsin inhibitor heavy chain 4)
- KDM3A (lysine demethylase 3A)
- KLHL21 (kelch like family member 21)
- LAP3 (leucine aminopeptidase 3)
- LHFPL6 (LHFPL tetraspan subfamily member 6)
- MSX1 (msh homeobox 1)
- NPBWR2 (neuropeptides B and W receptor 2)
- P4HTM (prolyl 4-hydroxylase, transmembrane)
- PIP4K2B (phosphatidylinositol-5-phosphate 4-kinase type 2 beta)
- PLSCR3 (phospholipid scramblase 3)
- PSMB10 (proteasome 20S subunit beta 10)
- PTK2B (protein tyrosine kinase 2 beta)
- RAD50 (RAD50 double strand break repair protein)
- SQOR (sulfide quinone oxidoreductase)
- TLCD3A (TLC domain containing 3A)
- ZSCAN32 (zinc finger and SCAN domain containing 32)

Down-regulated or lower (83):
CLINT1, RGS10, AMDHD2, MAP3K12, ENDOU, DDAH1, FBXO11, GTF2E2, IGFALS, RASA1, EHMT1, HSPG2, ASPH, PTPRF, KCNJ16, CALHM2, ZNF83, TCP11L1, CCDC33, MIA2, BHLHE40, SPAG7, KDELR2, RBM34, LHCGR,
ALDH7A1, BMAL1, GPRC5B, APMAP, ABHD6, AMACR, LPGAT1, CALCRL, AURKA, CCDC40, CLU, B3GALT1, CAPG, TMEM230, CD93, CERS2, CASP10, ZNF821, ETF1, LINC01565, GABBR1, DCP1A, KPNA6, MFNG, SMYD3,
ARHGEF17, IFT74, ZNF862, LDOC1, GFPT1, CTRB2, GRM5, ANAPC5, ART3, NFIB, CAPNS1, AGPAT1, SKP1, ADH5, CDC14B, HLA-DRA, CDK16, DRD1, ENPP1, KLK13, ASGR2, APOC4, MARCKS, NPAS2, WDR83OS,
CCL5, ALPL, ULK2, CD63, HLA-DMA, CDKN2D, HCN2, H4C4
